Organism: Homo sapiens
Source: Harmonizome dataset Tahoe Therapeutics Tahoe 100M Perturbation Atlas
Set type: drug perturbation
Association: gene-drug perturbation associations by differential expression of gene following drug perturbation
Measurement: gene expression by RNA-seq

Increased expression (100):
- FTH1 (ferritin heavy chain 1)
- MTSS1 (MTSS I-BAR domain containing 1)
- MSN (moesin)
- PALM2AKAP2 (PALM2 and AKAP2 fusion)
- PDLIM5 (PDZ and LIM domain 5)
- TGM2 (transglutaminase 2)
- PODXL (podocalyxin like)
- PCDH1 (protocadherin 1)
- MACF1 (microtubule actin crosslinking factor 1)
- HIVEP2 (HIVEP zinc finger 2)
- MYH9 (myosin heavy chain 9)
- BCAR3 (BCAR3 adaptor protein, NSP family member)
- SLC35F3 (solute carrier family 35 member F3)
- INTS6 (integrator complex subunit 6)
- B2M (beta-2-microglobulin)
- GBE1 (1,4-alpha-glucan branching enzyme 1)
- SRRM2 (serine/arginine repetitive matrix 2)
- AKAP13 (A-kinase anchoring protein 13)
- VEGFA (vascular endothelial growth factor A)
- NAV2 (neuron navigator 2)
- SEPTIN9 (septin 9)
- CLIC4 (CLIC family member 4)
- KCNMA1 (potassium calcium-activated channel subfamily M alpha 1)
- PLS3 (plastin 3)
- PLXNA2 (plexin A2)
- LUZP1 (leucine zipper protein 1)
- RASAL2 (RAS protein activator like 2)
- VMP1 (vacuole membrane protein 1)
- SLK (STE20 like kinase)
- APLP2 (amyloid beta precursor like protein 2)
- UTRN (utrophin)
- DIAPH1 (diaphanous related formin 1)
- HSP90AA1 (heat shock protein 90 alpha family class A member 1)
- OGT (O-linked N-acetylglucosamine (GlcNAc) transferase)
- ASAP2 (ArfGAP with SH3 domain, ankyrin repeat and PH domain 2)
- FAF1 (Fas associated factor 1)
- ANKRD11 (ankyrin repeat domain 11)
- NFATC2 (nuclear factor of activated T cells 2)
- RCOR1 (REST corepressor 1)
- PELI2 (pellino E3 ubiquitin protein ligase family member 2)
- BNIP3L (BCL2 interacting protein 3 like)
- TPM3 (tropomyosin 3)
- EEF1A1 (eukaryotic translation elongation factor 1 alpha 1)
- TSC22D1 (TSC22 domain family member 1)
- MT1E (metallothionein 1E)
- TBC1D8 (TBC1 domain family member 8)
- ATP2B4 (ATPase plasma membrane Ca2+ transporting 4)
- MYOF (myoferlin)
- AMOTL1 (angiomotin like 1)
- TXNIP (thioredoxin interacting protein)
- HIVEP1 (HIVEP zinc finger 1)
- MCL1 (MCL1 apoptosis regulator, BCL2 family member)
- SMG1 (SMG1 nonsense mediated mRNA decay associated PI3K related kinase)
- CEP250 (centrosomal protein 250)
- SLCO4A1 (solute carrier organic anion transporter family member 4A1)
- AKAP9 (A-kinase anchoring protein 9)
- ATF4 (activating transcription factor 4)
- CDKN2A (cyclin dependent kinase inhibitor 2A)
- PICALM (phosphatidylinositol binding clathrin assembly protein)
- PSD3 (pleckstrin and Sec7 domain containing 3)
- IMMP2L (inner mitochondrial membrane peptidase subunit 2)
- PPP1R15A (protein phosphatase 1 regulatory subunit 15A)
- ALCAM (activated leukocyte cell adhesion molecule)
- NCOR2 (nuclear receptor corepressor 2)
- TJP1 (tight junction protein 1)
- RNF217 (ring finger protein 217)
- HUWE1 (HECT, UBA and WWE domain containing E3 ubiquitin protein ligase 1)
- LMO7 (LIM domain 7)
- HSPA8 (heat shock protein family A (Hsp70) member 8)
- NRIP1 (nuclear receptor interacting protein 1)
- YBX1 (Y-box binding protein 1)
- TINAGL1 (tubulointerstitial nephritis antigen like 1)
- HNRNPC (heterogeneous nuclear ribonucleoprotein C)
- EIF3A (eukaryotic translation initiation factor 3 subunit A)
- ABTB2 (ankyrin repeat and BTB domain containing 2)
- ITPR3 (inositol 1,4,5-trisphosphate receptor type 3)
- DSCAM (DS cell adhesion molecule)
- HERC4 (HECT and RLD domain containing E3 ubiquitin protein ligase 4)
- IPO7 (importin 7)
- ANO1 (anoctamin 1)
- BHLHE40 (basic helix-loop-helix family member e40)
- LYST (lysosomal trafficking regulator)
- ANO6 (anoctamin 6)
- EEF2 (eukaryotic translation elongation factor 2)
- CDK17 (cyclin dependent kinase 17)
- SPIRE1 (spire type actin nucleation factor 1)
- PTK2 (protein tyrosine kinase 2)
- GPR176 (G protein-coupled receptor 176)
- BAZ1A (bromodomain adjacent to zinc finger domain 1A)
- SPIDR (scaffold protein involved in DNA repair)
- SQSTM1 (sequestosome 1)
- ST3GAL6 (ST3 beta-galactoside alpha-2,3-sialyltransferase 6)
- CTBP2 (C-terminal binding protein 2)
- CORO2A (coronin 2A)
- ZNF185 (zinc finger protein 185 with LIM domain)
- SYNE2 (spectrin repeat containing nuclear envelope protein 2)
- AGO2 (argonaute RISC catalytic component 2)
- EIF4B (eukaryotic translation initiation factor 4B)
- BCL9L (BCL9 like)
- RABGEF1 (RAB guanine nucleotide exchange factor 1)

Decreased expression (100):
CD55, NDRG1, FLNB, HSPA5, TMSB10, GAPDH, PHLDB2, SULF1, PGK1, ARL6IP1, GNAS, CAV1, LMNA, IL1RAPL1, NAMPT, RPS21, STC1, AHNAK, PTMA, IGF2, RBM39, CANX, KRT17, SEMA4B, MARCKS,
ARFGEF2, TMSB4X, S100A10, TPT1, ANLN, FSCN1, EMP1, RPLP1, RICTOR, RPL34, HSP90B1, ENO1, ATP1B1, CAVIN1, C4BPB, S100A2, S100A6, OGA, NEK7, ZC3HAV1, YWHAB, S100A4, H1-0, MORF4L2, TAGLN2,
IER3, RPS24, ERC2, IFI16, LMAN1, ZMYND8, PTPN13, MYO10, RIGI, HDLBP, LDHA, RPLP2, SCD, WSB1, SDC4, SEPTIN7, SAMD9, ANKRD33B, CUL4B, SBF2, IFITM1, RPL27A, EZR, CAPZA1, GPRC5A,
SEC31A, SYPL1, PALLD, ARF1, SLC25A37, ASPH, GLG1, KLF6, DLG1, ITGA2, CEMIP, NUCKS1, SQLE, IRF2BP2, GOLGA4, FOXO1, CTNND1, PJA2, S100A9, TM4SF1, KIAA1217, RLF, CD99, ERO1A, NPEPPS

Set: Tofacitinib (citrate)_Hs 766T
Tofacitinib (citrate) perturbation in Hs 766T cell line (Tahoe Therapeutics)
